# CRCGN017_MCF10A.TP53.M_24H:B20

Organism: Homo sapiens
Source: Harmonizome dataset Carcinogenome Chemical Perturbation Carcinogenicity Signatures
Set type: small molecule perturbation
Association: gene-small molecule perturbation associations by differential expression of gene following small molecule perturbation
Measurement: gene expression by L1000 assay

1-nitropyrene 33.03 um perturbation at 24 h in MCF10A.TP53.M (Carcinogenome)

Increased expression (19):
- CCDC92 (coiled-coil domain containing 92)
- CHEK1 (checkpoint kinase 1)
- ANO10 (anoctamin 10)
- STIMATE (STIM activating enhancer)
- STK10 (serine/threonine kinase 10)
- FGFR4 (fibroblast growth factor receptor 4)
- ACAA1 (acetyl-CoA acyltransferase 1)
- MELK (maternal embryonic leucine zipper kinase)
- CNRIP1 (cannabinoid receptor interacting protein 1)
- PROS1 (protein S)
- BAHD1 (bromo adjacent homology domain containing 1)
- TDRD7 (tudor domain containing 7)
- RPH3AL (rabphilin 3A like (without C2 domains))
- KAT7 (lysine acetyltransferase 7)
- BNIP2 (BCL2 interacting protein 2)
- RBKS (ribokinase)
- USP6NL (USP6 N-terminal like)
- GINS2 (GINS complex subunit 2)
- EIF4ENIF1 (eukaryotic translation initiation factor 4E nuclear import factor 1)

Decreased expression (28):
MSMO1, HMGCS1, ADI1, TRAPPC3, PPP2R3C, TKT, TENT4A, NGRN, QTRT1, SF3A3, CEBPB, LSM14B, CBX7, CYP51A1, PTPRF, KRT33A, ZNF217, MROH7, TMBIM1, HBQ1, ASS1, BPHL, KEL, TCL1B, ZNF506,
PDIA3, HTR1D, CLASRP
